# semustine-7545

Organism: Homo sapiens
Source: Harmonizome dataset CMAP Signatures of Differentially Expressed Genes for Small Molecules
Set type: small molecule perturbation
Association: gene-small molecule associations by differential expression of gene following small molecule perturbation
Measurement: gene expression by microarray

Increased expression (99):
ABCB9, ADGRB1, AGPAT3, AKR1B10, AKR1C1, AKR1C2, AKR1C3, ALDH3A1, ANGPTL4, ARG2, ARTN, ASB1, ASPSCR1, ASTN2, B3GNT4, BAIAP2, BBC3, BRAP, BTRC, CACFD1, CCPG1, CDH15, CDKL3, CHD7, CPPED1,
CREM, CRISPLD2, CROCC, CTNS, CYP17A1, DDIT3, DEPP1, DHRS9, DNAJB4, DNAJB9, DOLPP1, EFNB3, EPN1, FBXO21, FICD, FLCN, FSTL3, GABARAPL1, GAL3ST4, GCLC, GCLM, GGA1, GMEB1, GNG7, HLX,
HMOX1, HRK, HSPA1A, HSPA4L, HSPA6, IRF2BP1, ITGA7, ITK, KCNJ2, KLHL25, KRT6A, LAMP1, LYPD3, LZTR1, MDFI, MFHAS1, MINK1, MPDZ, NUPR1, P4HA2, PDE4D, PDGFA, PPP3R1, PTHLH, PTPN21,
RAB2A, RASSF1, SAMD9, SERHL2, SLC30A1, SLC3A2, SLC48A1, SLC7A11, SLC9A8, SMG5, SNAPC2, SRCAP, STX2, SULT1A2, TAB1, TAOK2, TRAPPC13, TRIB3, TRIM16, TUBA3C, WDR4, ZNF446, ZNF749, ZSCAN31

Decreased expression (97):
- ACKR3 (atypical chemokine receptor 3)
- ACTG2 (actin gamma 2, smooth muscle)
- ACTR3B (actin related protein 3B)
- ARHGEF1 (Rho guanine nucleotide exchange factor 1)
- BAK1 (BCL2 antagonist/killer 1)
- BCAS3 (BCAS3 microtubule associated cell migration factor)
- CCDC85C (coiled-coil domain containing 85C)
- CCL22 (C-C motif chemokine ligand 22)
- CCN2 (cellular communication network factor 2)
- CCNE2 (cyclin E2)
- CDH3 (cadherin 3)
- CDK6 (cyclin dependent kinase 6)
- CIRSR (corepressor of RBPJ and splicing regulator)
- CLDN1 (claudin 1)
- CLSPN (claspin)
- CORT (cortistatin)
- DCAF4 (DDB1 and CUL4 associated factor 4)
- DRC8 (dynein regulatory complex subunit 8)
- EDC3 (enhancer of mRNA decapping 3)
- EFNA3 (ephrin A3)
- ENTPD3 (ectonucleoside triphosphate diphosphohydrolase 3)
- EPPK1 (epiplakin 1)
- EPS8L3 (EPS8 signaling adaptor L3)
- ERMP1 (endoplasmic reticulum metallopeptidase 1)
- FAT4 (FAT atypical cadherin 4)
- FGD6 (FYVE, RhoGEF and PH domain containing 6)
- FJX1 (four-jointed box kinase 1)
- GBX2 (gastrulation brain homeobox 2)
- GCA (grancalcin)
- GLI3 (GLI family zinc finger 3)
- GNA14 (G protein subunit alpha 14)
- GTF2F2 (general transcription factor IIF subunit 2)
- H1-0 (H1.0 linker histone)
- H1-3 (H1.3 linker histone, cluster member)
- H2AC14 (H2A clustered histone 14)
- H2AC17 (H2A clustered histone 17)
- H3C11 (H3 clustered histone 11)
- HDAC5 (histone deacetylase 5)
- HOXA2 (homeobox A2)
- HTR1F (5-hydroxytryptamine receptor 1F)
- IFNA14 (interferon alpha 14)
- IL1B (interleukin 1 beta)
- IPO8 (importin 8)
- JCAD (junctional cadherin 5 associated)
- KCNK10 (potassium two pore domain channel subfamily K member 10)
- KCNS3 (potassium voltage-gated channel modifier subfamily S member 3)
- KLF7 (KLF transcription factor 7)
- LAX1 (lymphocyte transmembrane adaptor 1)
- LMO7 (LIM domain 7)
- LOC100294391
- LRRC37A4P (leucine rich repeat containing 37 member A4, pseudogene)
- LRRC61 (leucine rich repeat containing 61)
- MANEA (mannosidase endo-alpha)
- MAP3K12 (mitogen-activated protein kinase kinase kinase 12)
- MAP3K14 (mitogen-activated protein kinase kinase kinase 14)
- MATN3 (matrilin 3)
- METTL16 (methyltransferase 16, RNA N6-adenosine)
- MN1 (MN1 proto-oncogene, transcriptional regulator)
- MOXD1 (monooxygenase DBH like 1)
- MUC3B (mucin 3B, cell surface associated)
- NEK11 (NIMA related kinase 11)
- NHERF2 (NHERF family PDZ scaffold protein 2)
- NHLRC2 (NHL repeat containing 2)
- NID2 (nidogen 2)
- NRSN2 (neurensin 2)
- P3H2 (prolyl 3-hydroxylase 2)
- PCOLCE (procollagen C-endopeptidase enhancer)
- PDE12 (phosphodiesterase 12)
- PDZK1 (PDZ domain containing 1)
- PLEKHA6 (pleckstrin homology domain containing A6)
- PLK2 (polo like kinase 2)
- PLPP3 (phospholipid phosphatase 3)
- PPP1R3C (protein phosphatase 1 regulatory subunit 3C)
- PRR3 (proline rich 3)
- PTX3 (pentraxin 3)
- RAPGEF6 (Rap guanine nucleotide exchange factor 6)
- RASSF2 (Ras association domain family member 2)
- RPP25 (ribonuclease P/MRP subunit p25)
- SDC3 (syndecan 3)
- SETBP1 (SET binding protein 1)
- SLC14A1 (solute carrier family 14 member 1 (Kidd blood group))
- SLC35F6 (solute carrier family 35 member F6)
- SLC4A8 (solute carrier family 4 member 8)
- SLC6A9 (solute carrier family 6 member 9)
- SNRNP35 (small nuclear ribonucleoprotein U11/U12 subunit 35)
- SULT4A1 (sulfotransferase family 4A member 1)
- SYT17 (synaptotagmin 17)
- TFAP4 (transcription factor AP-4)
- TNFRSF14 (TNF receptor superfamily member 14)
- TRAPPC11 (trafficking protein particle complex subunit 11)
- UGT8 (UDP glycosyltransferase 8)
- USP20 (ubiquitin specific peptidase 20)
- WNT7A (Wnt family member 7A)
- XYLT2 (xylosyltransferase 2)
- ZNF33B (zinc finger protein 33B)
- ZNF442 (zinc finger protein 442)
- ZNF711 (ZFX family zinc finger ZNF711)
